Organism: Homo sapiens
Source: Harmonizome dataset LINCS L1000 CMAP Signatures of Differentially Expressed Genes for Small Molecules
Set type: small molecule perturbation
Association: gene-small molecule associations by differential expression of gene following small molecule perturbation
Measurement: gene expression by L1000 assay

Increased expression (59):
- IDI1 (isopentenyl-diphosphate delta isomerase 1)
- LSS (lanosterol synthase)
- CYP51A1 (cytochrome P450 family 51 subfamily A member 1)
- LPAR6 (lysophosphatidic acid receptor 6)
- COL4A5 (collagen type IV alpha 5 chain)
- SC5D (sterol-C5-desaturase)
- ADM (adrenomedullin)
- DDIT4 (DNA damage inducible transcript 4)
- SERINC5 (serine incorporator 5)
- ALDOC (aldolase, fructose-bisphosphate C)
- MTSS1 (MTSS I-BAR domain containing 1)
- ACAT2 (acetyl-CoA acetyltransferase 2)
- DHCR24 (24-dehydrocholesterol reductase)
- FADS1 (fatty acid desaturase 1)
- SYNE3 (spectrin repeat containing nuclear envelope family member 3)
- BTG2 (BTG anti-proliferation factor 2)
- FGFBP1 (fibroblast growth factor binding protein 1)
- QPCT (glutaminyl-peptide cyclotransferase)
- ELOVL6 (ELOVL fatty acid elongase 6)
- ENO2 (enolase 2)
- MSMB (microseminoprotein beta)
- RTN1 (reticulon 1)
- FDFT1 (farnesyl-diphosphate farnesyltransferase 1)
- TPD52 (tumor protein D52)
- FRY (FRY microtubule binding protein)
- SCD (stearoyl-CoA desaturase)
- CDK19 (cyclin dependent kinase 19)
- ERG28 (ergosterol biosynthesis 28 homolog)
- KRT15 (keratin 15)
- XIST (X inactive specific transcript)
- JUN (Jun proto-oncogene, AP-1 transcription factor subunit)
- LDLR (low density lipoprotein receptor)
- 1060P11.3
- S100A8 (S100 calcium binding protein A8)
- IDH1 (isocitrate dehydrogenase (NADP(+)) 1)
- MSMO1 (methylsterol monooxygenase 1)
- NSDHL (NAD(P) dependent 3-beta-hydroxysteroid dehydrogenase NSDHL)
- ISG20 (interferon stimulated exonuclease gene 20)
- PIEZO1 (piezo type mechanosensitive ion channel component 1 (Er blood group))
- OSBPL10 (oxysterol binding protein like 10)
- HMGCS1 (3-hydroxy-3-methylglutaryl-CoA synthase 1)
- PBXIP1 (PBX homeobox interacting protein 1)
- DHCR7 (7-dehydrocholesterol reductase)
- ELOVL5 (ELOVL fatty acid elongase 5)
- FDPS (farnesyl diphosphate synthase)
- DIPK1A (divergent protein kinase domain 1A)
- SCARB1 (scavenger receptor class B member 1)
- GDI1 (GDP dissociation inhibitor 1)
- EBP (EBP cholestenol delta-isomerase)
- SREBF2 (sterol regulatory element binding transcription factor 2)
- HMGCR (3-hydroxy-3-methylglutaryl-CoA reductase)
- LPIN1 (lipin 1)
- INSIG1 (insulin induced gene 1)
- FADS2 (fatty acid desaturase 2)
- RDH11 (retinol dehydrogenase 11)
- CDKN1A (cyclin dependent kinase inhibitor 1A)
- MAN1A1 (mannosidase alpha class 1A member 1)
- SQLE (squalene epoxidase)
- KLK11 (kallikrein related peptidase 11)

Decreased expression (32):
ADD3 ADIRF AGR2 AQP1 BST2 CCL19 CD69 CDCA4 COXFA4 CPS1 CTSZ DKK1 DMAC2L FBLN5 FOLR1 FRZB IFI27 IFI6 KCNE4 PDGFRA POLR2L PTP4A1 PTP4A2 RPA3 SLC27A2
SNRPG SPINK2 SRC STC2 THBS1 TPRKB TSPAN13

Gene set: BRD-A70155556_NP-001236_VCAP_24.0_h_40.0_um
